Organism: Homo sapiens
Source: KEA3, L1000FWD kinase drug targets library
Content: genes that change under drugs that target the kinase (L1000)

Genes (449):
FGFR3, HSD11B1, MAGEA1, NPY, PSMB3, PRPS2, PLCB3, VCAM1, CLU, ALDOB, ADAM9, MICAL2, CALR, HBEGF, TPD52, IL18RAP, SCGB2A1, CPE, AXL, ADRB2, CHRNA3, SLPI, AOC1, KRT19, STMN2,
DPYSL4, PALLD, PRTN3, CA2, TAC1, AQP3, PBLD, PSPH, SERPINF1, DCK, DICER1, NCF4, DERL1, EPCAM, AP1M2, COL6A3, SERPINE2, GSTP1, ABHD6, ITM2A, REG3A, MAGEA6, MCOLN1, UBE2G2, GLS,
ITPR1, ADIPOQ, NRGN, SCNN1A, ALCAM, RBM34, TCEAL9, EAF2, STAR, KLF2, CLDN18, CEACAM1, WFDC2, HBB, IRS1, GGH, FKBP1B, RAB25, ENTPD1, REG1A, MAGEF1, ADARB1, FKBP11, FCMR, DIXDC1,
PDE8B, LTF, HMGN3, PDGFRL, TCF21, MLXIP, CTTN, HEBP1, CCL5, GREB1, HMGA1, NBEA, SPINK1, ENPP1, TAGLN2, CD59, SAT1, WDFY3, MFAP5, UCHL1, IL13RA2, DLK1, ZFP36L2, ADI1, TMEM126B,
CGA, CXCL8, ASS1, ENOPH1, HAT1, EDEM1, PTGER2, GREM1, SELENBP1, CYP51A1, CX3CR1, CXCL5, TST, IFRD2, CXCL13, COL9A2, RBP4, TMEM135, PAPSS2, PCDH7, C1QA, KRT17, ANGPT1, PRSS3, ITGA4,
NBL1, CD320, MAP4K4, PLAC8, MXRA5, ME1, SDC1, WSB2, AKR1C2, TOX3, SELENOP, GPX7, TPSB2, JUND, S100A10, NEFL, ZMIZ1, EIF1AY, IGFBP2, MNAT1, DNAJB9, ATOX1, ZNF91, LRBA, MAFB,
MS4A6A, DKK3, CD52, PHYH, STOM, IPO13, G3BP1, COG7, TSPAN13, PLEKHM1, ACKR3, TLE2, SLC39A8, ANPEP, CERS6, SLC47A1, PTX3, CXCL6, GPR183, GABPB1-IT1, OSBPL9, OSR2, COQ8A, SPARC, PURA,
TPD52L1, KCTD12, DUSP1, C7, ATP9A, CLNS1A, PAM, CCND2, CX3CL1, CARS1, STK10, ACAA1, PAN2, CCL2, JAM3, ABCG1, NSG1, SRSF5, IFI44, DDHD2, SCD, CRIP2, CTAG2, CASD1, IGHM,
TPSAB1, HSD17B11, GULP1, TIPARP, FADD, TWF1, AK2, MARCKSL1, IFRD1, H2BC12, ABCA1, GPX2, NINJ2, TENM1, ARHGAP15, WNT5A, FPR1, DSP, SLC7A11, PDCD6, LRCH4, SOBP, MYBL1, TRIM2, MAGEA12,
CROCCP2, CD1B, RPS5, LGALS4, JCHAIN, GRIA2, STAT3, EVI2B, CBX6, VWA5A, ST3GAL6, REG1B, RPS4Y1, SERPINA1, VSIG4, VAT1, PVALB, GATM, CORO1C, CSRP1, MET, PSMD11, COL5A2, SOX9, CCNA2,
TKTL1, ZBTB18, BTG2, NCAM1, REL, CNPY3, PRDX2, MAGEA5P, PDE2A, MMP9, PTPRO, ARSL, PTGDS, KRT8, SKIC8, SLC27A2, PAEP, GANAB, KRT13, PAWR, RIDA, SYNGR1, RNF128, MYLK, MALL,
IFITM1, TBC1D31, MRPL13, CHPT1, SLC39A6, VOPP1, ATP1B1, HAL, PSMD12, SST, MME, RPL36, RAPGEF5, UCP2, CST6, SUPV3L1, LIMCH1, IFIT1, CPB1, ESRP2, AKR1C3, ELANE, SLC6A8, ASCL1, USP47,
GBP1, PON3, MFNG, CXCL14, CYBB, CKB, TRIB2, GSTA1, PIP, SRGN, CD24, ZBTB38, FAM107A, PHACTR1, SERPINA3, SYNCRIP, SERPINB2, S1PR1, CCND1, EFEMP1, MAGEA4, GALNT11, PTMA, THAP11, ERLIN1,
PENK, COL4A5, TREM1, HBE1, TACSTD2, MRTFB, RASGRP2, ATF4, SULT1A1, SERPINI1, ARL8B, IFITM3, TCF4, C3, CA12, HAPLN1, HIP1, SEL1L3, KLK11, DDX3Y, CYP3A5, IL1R2, H1-10, AGAP1, KDM5D,
DEPTOR, MAN1A1, TBC1D16, BHLHE41, PHLDA2, KLF6, CD99, UPP1, KIF5B, POSTN, TSPAN7, LY6D, H2BC12L, SSX1, IMPA1, EDNRB, TRD, IKZF1, TMEM100, PLEKHB1, IL7R, PTPN11, TYRP1, CDCA4, MPO,
ESR1, GAS7, GNG10, DPT, PHIP, MRPS2, TLR4, H2BC5, CEACAM6, POU4F1, CLDN7, MAP7, PRKCA, EIF4B, TSPO, TXNDC9, MOXD1, AGR2, KLF4, OLFM4, SMAGP, PWP1, QSOX1, ZCCHC24, CDC42EP3,
FOLR1, AZU1, CDC50B, COL3A1, PLIN1, FGFR4, OAT, TNFSF10, CLC, AKR1C1, MAGEA3, GSTM3, SHB, ANXA3, RAD23B, PERP, SLURP1, CLDN3, SERINC5, SLC38A1, SLC5A6, LCK, SULF1, KCNK3, CD1E,
HOOK2, OLFM1, C1QB, PFN2, RNASE2, BASP1, SLC4A4, CDKN2C, H2AC6, RPS6KA1, SPTBN1, STAT4, WWC1, DPP4, MAL, RFNG, PRKCH, NEFH, CYP26B1, MDH2, DOCK10, CHD7, GSE1, AFF1

Set: CSK.LCK.RIPK2 CPC005 HCC515 6H:BRD-K50495309-001-01-2:10
